# Transciptome Tp63 Regulated Hnscc GSE120689 1

Organism: Mus musculus
Source: Enrichr library RNAseq Automatic GEO Signatures Mouse
Set type: genes differentially expressed between conditions of a GEO RNA-seq study

Up-regulated or higher (250):
A730049H05Rik, AB124611, Abca12, Ackr4, Acp7, Adap2, Adgrl2, Adgrl4, Agtr2, Akr1d1, Alox12b, Angptl1, Apoc2, Arf2, Aspn, Atg9b, B3gnt5, Bach1, Bag2, BC100530, Bcl2l15, Bmp5, Bnc2, Bpifa1, Bpifc,
Btbd3, C1qtnf3, Capn6, Cast, Ccdc74a, Ccl11, Ccrl2, Cd72, Cdh13, Cdsn, Ces2f, Chrdl1, Ciart, Clec14a, Clec4d, Cma1, Cpa3, Cpa4, Cpeb2, CR974586.6, Creb5, Crtam, Csf3r, Csta1, Cstdc4,
Cwh43, Cxcl2, Cxcr2, Cyp4f39, Cyth3, Dbp, Dio2, Dsc3, Dsg1a, Dsg1b, Dusp14, Ecm1, Edn2, Ednrb, Emcn, Emilin2, Emp1, Endou, Ereg, F830016B08Rik, Fbln2, Fcer1a, Fhl2, Fhl5, Fkbp7,
Frmd6, Fstl1, Gas7, Gjb6, Glrx, Gm17083, GM17555, Gm18445, Gm20431, Gm20547, Gm43064, Gm5478, Gm5641, Gm8797, Gm9761, Gsta1, Gsta4, Gvin5, Hdc, Hephl1, Hey2, Hhipl1, Hmox1, Hrnr, Ifi208,
Ifi213, Il13ra2, Il1r2, Il33, Il36a, Itgam, Itgbl1, Kcnj15, Klf4, Klk12, Klk5, Kprp, Krt14, Krt16, Krt5, Krt6a, Krt6b, Krt78, Krtap3-2, Lama2, Lce1c, Lce1g, Lce1h, Lce1j, Lce1l,
Lce1m, Lce3c, Lce3d, Lce3e, Ldlrad3, Lgalsl, Lgmn, Lrrc17, Lum, Ly6m, Map6, Marchf3, Medag, Hgf, Mfap4, Mmp2, Mmp8, Ms4a4a, Mxd1, Myh3, Myzap, Naalad2, Nccrp1, Nfkbiz, Ngf,
Nherf4, Nid1, Odc1, Olfm4, Pakap, Pard6g, Pcdh7, Pcdhb16, Pcdhb8, Pcsk5, Pde4b, Peak1, Pecam1, Pglyrp3, Pla2g4b, Pla2g4d, Pla2r1, Plcd1, Polr3g, Postn, Prnp, Procr, Pstpip1, Ptx3, Rab31,
Rasgef1b, Rassf8, Dsc1, Rel, Ripor2, Rnf125, Rnf223, Rnf224, Rnf225, Ror1, Rps3a1, Rptn, Saa3, Sdc1, Sdcbp2, Sell, Selp, Septin5, Serpina12, Serpina3n, Serpina9, Serpinb2, Serpinb6c, Sfrp1, Sirpb1a,
Slc10a6, Slc16a6, Slc28a2, Smim3, Smpd3, Sp140l1, Spesp1, Spire1, Sprr1b, Sprr2e, Sprr2g, Sprr2i, Sprr2j-ps, Sprr2k, Srpx2, Stfa2, Stfa2l1, Stfa3, Stk17b, Stx11, Svep1, Sycp2, Tbx4, Tgm1, Tiparp,
Tlcd2, Tmem252, Tmem43, Tmem45b, Tmprss11e, Tph1, Tpsb2, Traf6, Trem1, Trex2, Trim30b, Trpv3, Tspan5, Tubb2a, Tubb2b, Tubb6, Uaca, Ubb-ps, Ugcg, Ulbp1, Unc93a2, Vcan, Xkrx, Zfand2a, Zxda

Down-regulated or lower (250):
Gm14419, Insc, Zfp7, Fcgbp, Six5, Gm27029, Gm14418, Mepce, Cldn23, Arrdc1, Pacsin1, Zfp174, Ppp1r26, Fam3d, Zfp638, Gm14326, Mgat3, Foxq1, Tmco6, Smim19, Pnck, Epg5, Lcmt2, Ifit1bl2, Arfrp1,
Zfp758, Erlec1, CH25-588N10.2, Epcam, Vkorc1l1, Card11, Ccdc92, Igip, Acss1, Slc60a2b, Zfp626, Ramp1, Crebzf, Tbxa2r, Trmt1l, Gca, Zfp160, Pck2, Pced1b, Golm2, Trim14, Slc17a9, GM20388, Eri2, Dnajb9,
Clec2d, Gm28557, Zfp661, Kctd21, Trp53rka, Atp6v1b1, Ppp1r10, Ddx17, Camk2n2, Cebpg, Atat1, Tmc5, Pheta1, Trim27, Trpt1, Gm15604, Zscan29, Adamtsl2, Tmem132e, Gmds, Slain1, Zfp219, Msantd2, Cbx7, Cables1,
Bcat2, Dennd11, Zfp953, Cyp2a5, Rps3a2, Cldn7, Zfp60, Zfp316, Hap1, Cxxc5, Orc5, Acot11, Vmp1, Plet1, Aasdh, Coch, Galnt12, Pura, Faah, Recql5, Mblac2, Hspa1b, Gm9436, Exoc3l2, Bbox1,
Tbc1d16, Tecpr1, Mfge8, Jrkl, Map1s, Zfp612, Smim33, Cpz, Doc2b, Trim34a, Sez6l2, Soat1, Gcnt1, D3Ertd751e, Zfp874b, Rbm12b2, Bhlhe41, Zfp59, Gm6710, Fbxo46, Zfp696, Ppm1k, Adcy8, Rsrp1, Fancc,
Pigv, Acad10, Or2y7, Lurap1l, Abat, Syvn1, Tha1, Irx2, Klhl9, Zfp397, C2cd2l, Rbm46, Cant1, Hspa1l, Kazald1, Nipal3, Adi1, Zfp704, Chst5, Zfp93, Rtn1, Zfp935, Rbm4b, Camk2n1, Zfp467,
Nlk, Derl3, Clu, Bhlha15, Gm12258, Zfp790, Cracr2b, Agr2, Rab11fip4, Fbxl6, Dcxr, Unc5a, 9530068E07Rik, Amt, Btbd2, AI837181, Adnp2, Zfp784, Zc3h12d, Syt6, Gm4631, Atg16l2, Zfhx2, Hs1bp3, Satb1,
Gm2974, Alox12e, Tnfrsf25, Muc20, Casd1, Nupr1, Clec1b, S100pbp, Zfp524, Wdr81, Slc37a1, Fn3krp, Rell2, Tasor, Mavs, Zfp658, Fam3a, Neil2, Pigh, Pygo2, Gm6882, Map4k2, Ppox, Gm3095, Zfp839,
Cyp2f2, Gse1, Slc26a7, Rgl3, Ceacam2, Fer1l4, Gorasp1, Hspa2, Ptprn2, Marveld3, Pnrc1, Heyl, Ttc38, Gm7493, Pex6, Rbl2, Cnnm3, Kifc2, H2ac19, Hpn, Zfp688, Vrk3, Gm42933, Brat1, Marf1,
Ltf, Xkr6, Sp5, Gpr158, Kctd14, Prr15, Ffar2, Apol7b, D630039A03Rik, Zbtb4, Zfp13, Zfp113, Cacfd1, Nadsyn1, Hid1, Gfpt1, Fbxo9, Spry3, AW146154, Slc15a2, RP23-316L10.2, Samd14, Zkscan7, BC037034, Zfp94

Study: GSE120689
